Delanzomib
Homo sapiens, Enrichr library LINCS L1000 Chem Pert Consensus Sigs

Set type: genes differentially expressed after treatment with a drug or compound
Resource: https://maayanlab.cloud/sigcom-lincs/#/Download

Up-regulated or higher (247):
PRKACB, ALDH3A1, GHITM, VCP, DNM1, CILP, HSPH1, ABHD3, BLVRB, AKR1C1, UBXN4, CLTB, AKR1B10, CRYAB, DNAJB1, PPFIA1, SNAPC1, VPS35, TTC39A, GABARAPL1, IFRD1, SH3BGR, DST, BRD4, CHMP2B,
SPTLC2, SAR1B, TFDP2, PSMA7, ZEB1, PLEKHO1, ARMCX3, TPD52L1, DIO2, SRP54, UCP2, MEOX2, IDE, SLC3A2, HLA-DQA1, TESK1, PITRM1, OSER1, ATF6, TGIF1, MAP7D1, GCLM, RIPK2, NDEL1, GLRX3,
TXNDC9, SLC31A2, LHFPL2, EGR2, EDN1, PSMB4, ANXA7, KLF6, CXCL14, SQSTM1, ARHGAP5, PPP2CB, NEFH, MAN2A1, JUN, CTSA, MLLT11, SLC2A1, LTF, AKAP17A, CSNK2A1, PDGFD, OGFRL1, OGN, GPX2,
SFRP4, DDIT3, RIF1, NFE2L1, STX4, ADRM1, RRAGC, SPSB1, TXNL1, HPSE, DNAJC2, PSME4, CDS2, PSEN1, F2RL1, PSMD14, BCAP31, FABP7, IGHMBP2, RNF13, HSPA6, LEF1, HSPA9, RPP40, AKR1C3,
ARAP2, REXO2, PPP1R15A, CLEC2B, PSMD1, RTCA, SLC7A11, CYP1B1, ARPP19, BLMH, ATP6V1A, CALML3, MAPK6, GBE1, DNTTIP2, YBX3, COL14A1, SOAT1, TUBB2B, NAMPT, FGFR1, HSPA1A, UBR4, STAM, GPATCH2,
RAB5IF, ABCA8, PSMC1, FOSL1, BAG3, NPC1, IFNGR1, TUBB2A, RCAN1, KRT81, AIM2, GLA, PSMB7, PSMD12, CBR3, VLDLR, UFD1, DHDDS, PIR, MTUS1, CD99, DCN, CD2, RRP12, TNIP1,
FASTKD5, ECM2, PSMC2, NSFL1C, GADD45A, DERL2, GABPB1, BTG3, NQO2, GADD45G, ZW10, LTB, TBP, MYBPC1, MAP1LC3B, ITCH, SHOX2, CHORDC1, EAPP, PSMD11, CD55, CLDN8, RBMS1, TXN, PSMA1,
TXNRD1, KCTD9, PMP2, TTLL7, NEFM, PSMD2, CLDND1, ANO1, HSPA12A, MAN2B1, JAG1, KYNU, RIT1, CALML5, CLU, POPDC3, TUBA4A, ACVR1, BIN1, SH3GLB1, ATP6V0E1, DUSP14, PSMB6, CYB5R1, PSMB5,
ISG20, UBA6, MYC, LRP10, RAB9A, GLRX2, KDM5D, FOSL2, LAMB3, PSMC4, SOD1, LGALS8, LIMS1, CTH, WFS1, GEM, NR4A2, ABHD4, GULP1, BAG2, CFD, ME1, ABCB6, SCPEP1, HBB,
CHIC2, HBEGF, UCHL1, TALDO1, CCL5, SPAG9, AKR1C2, MCUR1, CA2, NTRK2, PSMB2, SIK1, ATF3, PSMA6, GOLGB1, PSMA3, STK17A, EIF5, PRDX1, SOWAHC, MAFG, P4HA2

Down-regulated or lower (239):
PBX1, MRPS16, FBP1, LMNB1, RAP2A, ANXA4, TIA1, LGALS1, DCT, KCNJ15, FST, FOXO4, CIT, NDUFA3, DEFA5, CHRDL1, DCXR, SQLE, LTA4H, CXADR, MYB, RBFOX2, MYLIP, LIMCH1, PLK1,
LDB2, MEIS1, TIMP1, DPM3, PRDX2, CCNA2, CXCL1, POSTN, LMO3, CYBA, MT1E, BCHE, LEPR, COX16, IGFBP3, PEG10, NUCKS1, UPK3B, SATB2, TMT1A, PTPRN2, KLK10, HMGB3, DLGAP5, ADIRF,
HEBP1, SH3BGRL, LIPA, EMP2, B4GAT1, TSPAN4, FKBP1B, NT5E, CRIP2, ANKRD10, PYCR1, ATP5MC2, LMO4, ADCY9, RGS2, MAGEA3, ALDOC, NFIB, KRAS, E2F2, TXNIP, TSPAN12, LDOC1, APOA1, CAV1,
EHMT2, ASCL1, BIRC5, WFDC1, ADD3, CCNG2, CDKN1B, PPP3CA, TBC1D16, FRY, DHFR, TGM2, HOXA10, PECR, SERPINE1, S100A4, TRPM4, SIPA1L1, CAT, PPP1CB, SHMT2, ADAMTS1, DDAH1, RBM8A, PRUNE2,
FARP1, TMEM158, PIK3R3, CDK14, SLC1A1, MYBL1, PSRC1, IGFBP4, CHCHD7, SUCLG2, NBEA, SCD, SLC4A4, ICMT, CA9, PIP4K2B, PPP1CC, CD200, PTMS, LUM, PRKAR2B, PTTG1, FGR, POLR2L, INSIG1,
HNMT, IGFBP5, HMG20B, INTS8, ID2, SSBP2, A2M, HMMR, NME3, UPF3A, NDUFB1, NNMT, ALDOB, ANXA6, ISYNA1, CARHSP1, EREG, TRMT5, ID1, SLC37A4, NEK2, PRAF2, DACH1, IFITM3, NRGN,
IMPDH2, DHRS1, SERPINF1, SLC35E2B, KRT19, TIMP3, ARHGEF9, CCL20, TRIOBP, MMD, KIF20A, TAGLN, PHGDH, PPP1R3C, CDC20, GC, CCNG1, NPY1R, ALDH6A1, TSPO, CBX5, APOLD1, CBR4, SPIN1, ENC1,
BST2, NMU, NPR3, NUDT11, IFITM1, PAFAH1B3, FAM13A, S100A8, SKP2, CRISP3, NETO2, BMI1, TPM2, STXBP1, C2CD5, ELOVL6, TFF3, DPYD, HMGB1, DDB2, SMAD6, NR2F1, PRKCB, IGFBP2, LGALS4,
RSRP1, KANK2, ACTG2, LY6E, RTL8C, GSE1, BEX1, SDC2, RRS1, FEZ1, NPY, ACYP1, MMP1, KLK11, UBE2S, CDC42EP3, TFPI, CUTA, HSD17B6, IFITM2, SLC3A1, PTP4A2, FSTL1, MAGEA6, PCGF2,
PITPNC1, GNG11, CA12, R3HDM2, RARRES1, UNC13B, NIPSNAP1, CEMIP2, PCDH9, XYLT1, CLEC11A, OLFM4, SORBS2, ETFB
